Organism: Homo sapiens
Source: Enrichr library LINCS L1000 Chem Pert
Set type: genes differentially expressed after treatment with a drug or compound
Resource: https://clue.io/

Up-regulated or higher (50):
WFDC2, HSPA1A, CLDN3, RSL1D1, TFF3, AREG, COBL, MYO5C, SPINK2, FOLR1, FHL1, EGR1, SEL1L3, RAP1GAP2, KRT7, NSDHL, PYCR1, PSPH, KRT17, CRYAB, CYB5A, CXCL13, KRT18, FLT3, NKX2-1,
ADO, ASCL1, ATP2A2, SIDT2, PRKCZ, CD24, PDZK1, MXRA7, CCNB1IP1, MAGEA6, RRAD, KRT19, MAP7, LGALS3BP, UGT2B28, STK26, RBP4, IL32, GAB2, MAGEA3, FOS, PARM1, AQP1, TPD52, HSPA6

Down-regulated or lower (81):
KRT5, LAMA4, DENND1B, C4BPA, CLEC2B, SRGN, FST, NID1, NMI, IL1R1, PDZD2, NQO1, ADI1, KAT2B, ZEB1, SPARC, S100A9, S100A7, SLC7A11, MDK, PRKCA, SMARCA1, LXN, GALC, CTDSPL,
PPP1R3C, EXOSC4, TFPI, WWTR1, DHRS3, CD99, ASPN, KYNU, DMD, GTPBP8, NRP1, WNT5A, PPIE, CAST, NR1D2, CEP15, TMEM50A, MAN1A1, MEIS2, CBR3, PAPSS2, AMIGO2, SPRY1, VTCN1, COL3A1,
SPOCK1, PRG2, ATF5, GULP1, S100A8, MLLT11, INTS3, PDE4B, MAP4K4, ITM2A, PTGS1, APOD, PDGFRA, LOXL2, ETV1, HPGD, DCN, HNMT, RHOBTB3, FLRT2, TGFBR3, LTF, CTSK, TRD, CSF2RB,
AZGP1, LCN2, TRPS1, NT5E, TFAP2C, COL5A2

Set: LJP007 PC3 24H-PHA-767491-3.33
